Organism: Homo sapiens
Source: Harmonizome dataset Tahoe Therapeutics Tahoe 100M Perturbation Atlas
Set type: drug perturbation
Association: gene-drug perturbation associations by differential expression of gene following drug perturbation
Measurement: gene expression by RNA-seq

Increased expression (100):
- COL6A3 (collagen type VI alpha 3 chain)
- PLOD2 (procollagen-lysine,2-oxoglutarate 5-dioxygenase 2)
- GBE1 (1,4-alpha-glucan branching enzyme 1)
- FNDC3B (fibronectin type III domain containing 3B)
- HNRNPA2B1 (heterogeneous nuclear ribonucleoprotein A2/B1)
- ASPH (aspartate beta-hydroxylase)
- KYNU (kynureninase)
- DST (dystonin)
- ITGA2 (integrin subunit alpha 2)
- AKAP12 (A-kinase anchoring protein 12)
- CANX (calnexin)
- PRELID2 (PRELI domain containing 2)
- FAM13A (family with sequence similarity 13 member A)
- SMAD3 (SMAD family member 3)
- MACF1 (microtubule actin crosslinking factor 1)
- RUNX1 (RUNX family transcription factor 1)
- AHNAK (AHNAK nucleoprotein)
- MYH9 (myosin heavy chain 9)
- WWTR1 (WW domain containing transcription regulator 1)
- LOX (lysyl oxidase)
- APP (amyloid beta precursor protein)
- NFE2L1 (NFE2 like bZIP transcription factor 1)
- SEPTIN9 (septin 9)
- MCTP2 (multiple C2 and transmembrane domain containing 2)
- BACE2 (beta-secretase 2)
- PTPRD (protein tyrosine phosphatase receptor type D)
- MAP4K4 (mitogen-activated protein kinase kinase kinase kinase 4)
- PHF3 (PHD finger protein 3)
- HIVEP2 (HIVEP zinc finger 2)
- LAMC1 (laminin subunit gamma 1)
- GLIS3 (GLIS family zinc finger 3)
- DYNC1H1 (dynein cytoplasmic 1 heavy chain 1)
- HSPA5 (heat shock protein family A (Hsp70) member 5)
- IGF2BP3 (insulin like growth factor 2 mRNA binding protein 3)
- SIPA1L1 (signal induced proliferation associated 1 like 1)
- GRAMD1B (GRAM domain containing 1B)
- VEGFC (vascular endothelial growth factor C)
- ERRFI1 (ERBB receptor feedback inhibitor 1)
- PLEC (plectin)
- LOXL2 (lysyl oxidase like 2)
- ANO6 (anoctamin 6)
- MICAL2 (microtubule associated monooxygenase, calponin and LIM domain containing 2)
- ELL2 (elongation factor for RNA polymerase II 2)
- ATXN1 (ataxin 1)
- YEATS2 (YEATS domain containing 2)
- NAMPT (nicotinamide phosphoribosyltransferase)
- COL5A1 (collagen type V alpha 1 chain)
- MGAT5 (alpha-1,6-mannosylglycoprotein 6-beta-N-acetylglucosaminyltransferase)
- ZNF841 (zinc finger protein 841)
- AOPEP (aminopeptidase O (putative))
- HSPA8 (heat shock protein family A (Hsp70) member 8)
- MYO10 (myosin X)
- DOCK5 (dedicator of cytokinesis 5)
- SLC1A5 (solute carrier family 1 member 5)
- YWHAZ (tyrosine 3-monooxygenase/tryptophan 5-monooxygenase activation protein zeta)
- ANKRD36 (ankyrin repeat domain 36)
- IMMP2L (inner mitochondrial membrane peptidase subunit 2)
- YWHAG (tyrosine 3-monooxygenase/tryptophan 5-monooxygenase activation protein gamma)
- ZNF638 (zinc finger protein 638)
- HYOU1 (hypoxia up-regulated 1)
- OGT (O-linked N-acetylglucosamine (GlcNAc) transferase)
- GFPT2 (glutamine--fructose-6-phosphate transaminase 2)
- SLC7A11 (solute carrier family 7 member 11)
- HNRNPU (heterogeneous nuclear ribonucleoprotein U)
- NEDD4 (NEDD4 E3 ubiquitin protein ligase)
- ATP13A3 (ATPase 13A3)
- ITGB3BP (integrin subunit beta 3 binding protein)
- ANKRD11 (ankyrin repeat domain 11)
- LRBA (LPS responsive beige-like anchor protein)
- CLTC (clathrin heavy chain)
- EGFR (epidermal growth factor receptor)
- SPTBN1 (spectrin beta, non-erythrocytic 1)
- PKM (pyruvate kinase M1/2)
- DCBLD2 (discoidin, CUB and LCCL domain containing 2)
- FBXL17 (F-box and leucine rich repeat protein 17)
- CALR (calreticulin)
- HSP90AB1 (heat shock protein 90 alpha family class B member 1)
- NEDD4L (NEDD4 like E3 ubiquitin protein ligase)
- BNIP3L (BCL2 interacting protein 3 like)
- PCBP3 (poly(rC) binding protein 3)
- TRIO (trio Rho guanine nucleotide exchange factor)
- SLC35F5 (solute carrier family 35 member F5)
- DGKD (diacylglycerol kinase delta)
- ARHGEF10 (Rho guanine nucleotide exchange factor 10)
- ZBTB38 (zinc finger and BTB domain containing 38)
- NPM1 (nucleophosmin 1)
- TEAD1 (TEA domain transcription factor 1)
- CORO1C (coronin 1C)
- SAMD4A (sterile alpha motif domain containing 4A)
- SLC2A3 (solute carrier family 2 member 3)
- SEL1L (SEL1L adaptor subunit of SYVN1 ubiquitin ligase)
- MPP2 (MAGUK p55 scaffold protein 2)
- PITPNC1 (phosphatidylinositol transfer protein cytoplasmic 1)
- CALN1 (calneuron 1)
- NR3C1 (nuclear receptor subfamily 3 group C member 1)
- MYO1B (myosin IB)
- XKR6 (XK related 6)
- EEF2 (eukaryotic translation elongation factor 2)
- HELZ (helicase with zinc finger)
- PLEKHA2 (pleckstrin homology domain containing A2)

Decreased expression (100):
- GAPDH (glyceraldehyde-3-phosphate dehydrogenase)
- VIM (vimentin)
- TMSB10 (thymosin beta 10)
- FTL (ferritin light chain)
- TPM4 (tropomyosin 4)
- PTMA (prothymosin alpha)
- MT2A (metallothionein 2A)
- B2M (beta-2-microglobulin)
- HLA-B (major histocompatibility complex, class I, B)
- POTEF (POTE ankyrin domain family member F)
- HSP90B1 (heat shock protein 90 beta family member 1)
- RPS6 (ribosomal protein S6)
- HLA-A (major histocompatibility complex, class I, A)
- IGF2 (insulin like growth factor 2)
- NUCKS1 (nuclear casein kinase and cyclin dependent kinase substrate 1)
- FN1 (fibronectin 1)
- P4HB (prolyl 4-hydroxylase subunit beta)
- ENO2 (enolase 2)
- TPI1 (triosephosphate isomerase 1)
- ACTG1 (actin gamma 1)
- RPL35A (ribosomal protein L35a)
- RPS8 (ribosomal protein S8)
- IGFBP5 (insulin like growth factor binding protein 5)
- KCNMA1 (potassium calcium-activated channel subfamily M alpha 1)
- GNAS (GNAS complex locus)
- HMGA1 (high mobility group AT-hook 1)
- MAP1B (microtubule associated protein 1B)
- GRB10 (growth factor receptor bound protein 10)
- CHCHD2 (coiled-coil-helix-coiled-coil-helix domain containing 2)
- NDRG1 (N-myc downstream regulated 1)
- S100A6 (S100 calcium binding protein A6)
- CALD1 (caldesmon 1)
- EGR1 (early growth response 1)
- RPLP1 (ribosomal protein lateral stalk subunit P1)
- RAB7A (RAB7A, member RAS oncogene family)
- TPT1 (tumor protein, translationally-controlled 1)
- TUBA1B (tubulin alpha 1b)
- RPS13 (ribosomal protein S13)
- HSP90AA1 (heat shock protein 90 alpha family class A member 1)
- RTN4 (reticulon 4)
- IGFBP3 (insulin like growth factor binding protein 3)
- SPARC (secreted protein acidic and cysteine rich)
- EIF1 (eukaryotic translation initiation factor 1)
- S100A10 (S100 calcium binding protein A10)
- RPLP2 (ribosomal protein lateral stalk subunit P2)
- SEMA5A (semaphorin 5A)
- RPL9 (ribosomal protein L9)
- LMNA (lamin A/C)
- PDIA3 (protein disulfide isomerase family A member 3)
- SEC61G (SEC61 translocon subunit gamma)
- PLAUR (plasminogen activator, urokinase receptor)
- LRRFIP1 (LRR binding FLII interacting protein 1)
- RPS19 (ribosomal protein S19)
- SBF2 (SET binding factor 2)
- ATP5F1B (ATP synthase F1 subunit beta)
- RPS23 (ribosomal protein S23)
- CCND1 (cyclin D1)
- ZC3HAV1 (zinc finger CCCH-type containing, antiviral 1)
- TUBB4B (tubulin beta 4B class IVb)
- CYB5R3 (cytochrome b5 reductase 3)
- PFN1 (profilin 1)
- CKAP4 (cytoskeleton associated protein 4)
- TUBA1C (tubulin alpha 1c)
- TMEM158 (transmembrane protein 158)
- S100A9 (S100 calcium binding protein A9)
- CD99 (CD99 molecule (Xg blood group))
- IFIT3 (interferon induced protein with tetratricopeptide repeats 3)
- FOSL1 (FOS like 1, AP-1 transcription factor subunit)
- RPL37A (ribosomal protein L37a)
- KDELR2 (KDEL endoplasmic reticulum protein retention receptor 2)
- PPIB (peptidylprolyl isomerase B)
- NAV3 (neuron navigator 3)
- TAX1BP1 (Tax1 binding protein 1)
- PABPC1 (poly(A) binding protein cytoplasmic 1)
- ZNF804A (zinc finger protein 804A)
- RPLP0 (ribosomal protein lateral stalk subunit P0)
- RPS24 (ribosomal protein S24)
- SH3BGRL3 (SH3 domain binding glutamate rich protein like 3)
- TIMP1 (TIMP metallopeptidase inhibitor 1)
- SEPTIN7 (septin 7)
- PMAIP1 (phorbol-12-myristate-13-acetate-induced protein 1)
- TMED9 (transmembrane p24 trafficking protein 9)
- RPL28 (ribosomal protein L28)
- IQCJ-SCHIP1 (IQCJ-SCHIP1 readthrough)
- RPL27A (ribosomal protein L27a)
- KPNB1 (karyopherin subunit beta 1)
- RPL7A (ribosomal protein L7a)
- RPL11 (ribosomal protein L11)
- PRSS23 (serine protease 23)
- H3-3B (H3.3 histone B)
- CLMP (CXADR like cell adhesion molecule)
- LMAN1 (lectin, mannose binding 1)
- VDAC1 (voltage dependent anion channel 1)
- KCNQ5 (potassium voltage-gated channel subfamily Q member 5)
- CD151 (CD151 molecule (Raph blood group))
- RPL23 (ribosomal protein L23)
- ACBD3 (acyl-CoA binding domain containing 3)
- CXCL8 (C-X-C motif chemokine ligand 8)
- LGALS1 (galectin 1)
- RPL12 (ribosomal protein L12)

Gene list: Fusidic acid_H4
Fusidic acid perturbation in H4 cell line (Tahoe Therapeutics)
